Organism: Homo sapiens
Source: Enrichr library LINCS L1000 Chem Pert
Set type: genes differentially expressed after treatment with a drug or compound
Resource: https://clue.io/

Up-regulated or higher (7):
CLOCK, MEIS3P1, MAP2K2, NCR3, ZSCAN12, MTMR7, NBR1

Down-regulated or lower (7):
- ANKRA2 (ankyrin repeat family A member 2)
- CNOT4 (CCR4-NOT transcription complex subunit 4)
- ELOVL6 (ELOVL fatty acid elongase 6)
- IL17RC (interleukin 17 receptor C)
- ITSN1 (intersectin 1)
- POLD4 (DNA polymerase delta 4, accessory subunit)
- RRP1B (ribosomal RNA processing 1B)

Set: CPC015 MCF7 6H-tadalafil-10.0
